Gene set: RPS6KB2
Species: Homo sapiens
Database: Harmonizome dataset LINCS L1000 CMAP CRISPR Knockout Consensus Signatures
Description: ribosomal protein S6 kinase, 70kDa, polypeptide 2. This gene encodes a member of the RSK (ribosomal S6 kinase) family of serine/threonine kinases. This kinase contains a kinase catalytic domain and phosphorylates the S6 ribosomal protein and eukaryotic translation initiation factor 4B (eIF4B). Phosphorylation of S6 leads to an increase in protein synthesis and cell proliferation. [provided by RefSeq, Jan 2015] (NCBI Entrez Gene Database, 6199)
Link: https://ncbi.nlm.nih.gov/gene/6199
Set type: gene perturbation
Association: gene-gene associations by differential expression of gene A following perturbation of gene B
Measurement: gene expression by L1000 assay

Increased expression (250):
PEG3 RARRES1 CDC20 SPARCL1 SORL1 PODXL RPS4Y1 ARID4A SFRP1 PTN DLK1 PNMA8A PRKDC GUCY2C ZW10 MEF2C ITM2A CCNB1 GAS1 LAMP5 DUSP6 NR2F1 ANOS1 UNG GABRP
MGP NLGN4X CLEC11A HS2ST1 KRT7 PUF60 BLTP2 MCM4 ANP32E PDE4B ICMT PCDH9 TRIP13 UBE2S PROM1 LIG1 CADPS2 ANO1 FOXM1 ACTG2 SLC23A2 DIRAS3 GREB1 CLDN8 OGN
FABP7 CD14 SFRP4 NDRG2 ARHGAP32 ACTA2 LRIG1 NES BIRC5 PRMT1 CSRP3 MUC16 PRKCA FXYD6 SUB1 ELAPOR1 MYH11 FGF9 LMNB1 PTCH1 NCAM1 COL15A1 RFC3 LGR5 TAGLN
SRSF6 NRN1 H2AX SCRIB CAD PBX1 IMPDH2 ANXA6 IDH2 AQP4 FASN SLC47A1 MYB DKK3 PER2 KIF14 PTPRE POSTN HEY2 HAUS4 C14orf132 DGKZ SPARC ARHGEF6 CD93
ATP1A1 MIS18A ENTREP1 ATP2A2 SATB2 PTDSS1 ISOC1 VSNL1 ANP32A PADI2 RFC5 SEPHS1 FBXO21 HYOU1 EDN3 PABPC4 IQGAP2 NUP133 TRMT5 AGPAT5 CCND2 MACF1 GINS1 CBR3 LTBP2
UBR7 TPX2 SNRPA CHEK1 PLAT EYA2 DPAGT1 KIF15 FCGBP USP13 CD200 DHFR PSIP1 TTYH1 BOP1 CYB561 HMGB3 NUCKS1 NTRK2 SLC24A3 INSR DLST SYNE2 MKI67 TSPAN7
NCALD LAPTM5 BGN TFDP1 TCEAL2 COPS7A MTHFD1 PIP5K1B ZFP36L2 NCAPG2 NEK2 LDB2 MLEC KIF20A ACAD8 IGF1 FMO2 PNMA2 TFF3 FGF1 TBC1D31 MTMR11 EPHB4 HNRNPA3 ETV5
CTNNA2 PHLPP1 SRPX ALDH6A1 MT3 NR3C2 C7 NCAPD3 OIP5 CXCL12 RNASE2 PIMREG XPO7 MYH10 SRPRA ASCL1 MEX3D TGFB1I1 FAM107A NCAPD2 KCNMB1 NASP THYN1 AZIN1 RAB25
PLEKHJ1 DCPS DDR2 CA2 CPSF1 SKP2 CDCA3 BAALC SPRY4 SLC5A6 NOVA1 MYBL2 PDLIM3 LMOD1 MSX1 MYO5C TRAPPC12 IRF6 GSTA4 NOP56 JAM2 HUWE1 HCLS1 LEFTY1 ST3GAL6
ALDH9A1 MTA1 LMNB2 OPHN1 NPDC1 H1-10 PDS5B NCAN OLFM1 HNRNPA0 MT1H PAFAH1B1 APLP2 KANK2 ASF1B MACROD1 HADHA PLK1 SCAMP5 PLPBP BHLHE41 DLGAP5 MAP3K5 FLNA TIE1

Decreased expression (249):
TFPI2 TXNDC9 AKR1C2 AKR1C1 CDKN1A HSPB8 HSPA1A CHAC1 SPINK1 ADM MET AKR1C3 RPS27L CITED2 H2AC6 CFB TGFBI CXCL13 ATP6V1G1 PPP1R3C FIS1 PDCD10 ANXA4 CXCL14 H2BC12
IL7R PFDN4 MMD SULT1C2 STC2 BHMT2 FXYD2 H2BC5 AKR1B10 DEFB1 PDZK1IP1 ATF3 SLC25A46 DNAJA3 TM4SF1 HSPA6 CTSL DKK1 ABCC4 ELL2 UCHL1 GADD45A TBC1D9 ASNS IL18
RAB32 DDIT3 BIRC3 GNG11 LGALS3BP PMAIP1 SOWAHC MBNL2 HMOX1 PLIN2 POLR2D PLAAT3 BICC1 CCL20 CKS2 CCNG2 XIC PLK2 PLA1A CA12 MIR22HG RIT1 ASS1 S100P SERPINB2
CRYAB PXDC1 TNFAIP8 MTCL1 ATP6V0E1 GPRC5A SLC16A4 GPNMB SOCS1 BEX3 LY96 KLF9 FLRT3 TIPARP BTF3P11 IL13RA2 COXFA4 GPX3 H1-2 MAL DCK COBLL1 FGA TUFT1 CYFIP2
SLC38A2 GDF15 GLRX AMOTL2 TTR H2BC9 VAMP8 BACH1 IFI27 AMIGO2 PLEKHM1 HSPB1 BAG3 FN1 P4HA2 PDGFC UGCG COPS2 RBPMS ADIRF SLC3A1 VCAM1 JCHAIN TNFAIP6 FGB
MYO1B CEACAM6 GEM RHOB OSBPL9 AQP3 STX3 DIPK1A IFIT3 PHACTR2 TNFRSF12A COX7A2 CGA YPEL5 RPL26L1 ANKRD12 TES PRSS23 DYNLL1 BAMBI DNAJB9 TMEM140 MITF ADAMTS1 CHIC2
IL1RN RAB9A DNAJC12 DEFB4A SMPDL3A PLOD2 CSNK1G3 DRAP1 ZNF160 N4BP1 NFIL3 TPD52L1 DSE ITPRID2 TRIM16 TTC39A UFD1 CCNH DAB2 IFI6 CAPZA2 CHMP5 MFSD1 LYPD1 DEPP1
EGR1 SQSTM1 MAP4K4 GUSBP3 SPON2 KRT10 ATP5F1E ATP6V1F SPR GSTO1 BBIP1 RND3 DYNLT3 ATP6V1C1 CDA SEPTIN10 GPX2 COA3 DMTF1 PGGHG HPN UPP1 SCAF11 COX7B DYNLT1
CYB5A CLEC3B GUCY1A1 ALDH8A1 TUBB2A SERINC1 STK26 CRCT1 GTF2IRD1 SNAP29 TSPAN8 TACSTD2 SCARB2 CPA3 ATP6V1E1 SLC2A6 TBL2 PHTF2 NPY1R GNG12 PSMA6 SPRR2B RRAGC DCLK1 TSLIG2
SLC3A2 COQ10B S100A10 SKAP2 LTB SMAD3 RHOD CBLB ACBD3 APOBEC3A FBXW12 TWIST1 PIGG BASP1 MMP1 ITGAV YME1L1 SEL1L3 ITCH FAM162A NBR1 CDH6 LAMTOR3 CXCL11
